# BRD-K03816923_-666_ASC_24.0_h_10.0_um

Organism: Homo sapiens
Source: Harmonizome dataset LINCS L1000 CMAP Signatures of Differentially Expressed Genes for Small Molecules
Set type: small molecule perturbation
Association: gene-small molecule associations by differential expression of gene following small molecule perturbation
Measurement: gene expression by L1000 assay

Increased expression (61):
- 1060P11.3
- ADD3 (adducin 3)
- ALDOC (aldolase, fructose-bisphosphate C)
- ALOX5 (arachidonate 5-lipoxygenase)
- ARG2 (arginase 2)
- ASNS (asparagine synthetase (glutamine-hydrolyzing))
- ATF3 (activating transcription factor 3)
- ATF5 (activating transcription factor 5)
- BHLHE41 (basic helix-loop-helix family member e41)
- CD200 (CD200 molecule)
- CD24 (CD24 molecule)
- CDH1 (cadherin 1)
- CDKN1B (cyclin dependent kinase inhibitor 1B)
- CHAC1 (ChaC glutathione specific gamma-glutamylcyclotransferase 1)
- CLEC2B (C-type lectin domain family 2 member B)
- CLEC5A (C-type lectin domain containing 5A)
- CYB5R2 (cytochrome b5 reductase 2)
- DDIT3 (DNA damage inducible transcript 3)
- DNAJB9 (DnaJ heat shock protein family (Hsp40) member B9)
- ENO2 (enolase 2)
- F11R (F11 receptor)
- FAM117A (family with sequence similarity 117 member A)
- FTH1 (ferritin heavy chain 1)
- FXYD6 (FXYD domain containing ion transport regulator 6)
- GAGE3
- GATA6 (GATA binding protein 6)
- H2BC8 (H2B clustered histone 8)
- HERPUD1 (homocysteine inducible ER protein with ubiquitin like domain 1)
- HLA-DQB1 (major histocompatibility complex, class II, DQ beta 1)
- HSPA13 (heat shock protein family A (Hsp70) member 13)
- IGFBP5 (insulin like growth factor binding protein 5)
- KCNN3 (potassium calcium-activated channel subfamily N member 3)
- MME (membrane metalloendopeptidase)
- MXI1 (MAX interactor 1, dimerization protein)
- MZB1 (marginal zone B and B1 cell specific protein)
- NEU1 (neuraminidase 1)
- NIBAN1 (niban apoptosis regulator 1)
- NPRL2 (NPR2 like, GATOR1 complex subunit)
- NR1D2 (nuclear receptor subfamily 1 group D member 2)
- NUPR1 (nuclear protein 1, transcriptional regulator)
- P4HA2 (prolyl 4-hydroxylase subunit alpha 2)
- PER3 (period circadian regulator 3)
- PRKCI (protein kinase C iota)
- RCBTB2 (RCC1 and BTB domain containing protein 2)
- S100P (S100 calcium binding protein P)
- SERINC3 (serine incorporator 3)
- SLC2A3 (solute carrier family 2 member 3)
- SLC38A1 (solute carrier family 38 member 1)
- SLC39A14 (solute carrier family 39 member 14)
- SQSTM1 (sequestosome 1)
- SRD5A1 (steroid 5 alpha-reductase 1)
- SULF1 (sulfatase 1)
- TCEAL2 (transcription elongation factor A like 2)
- TERF1 (telomeric repeat binding factor 1)
- TRIB3 (tribbles pseudokinase 3)
- TULP3 (TUB like protein 3)
- VEGFA (vascular endothelial growth factor A)
- WIPI1 (WD repeat domain, phosphoinositide interacting 1)
- ZFPM2 (zinc finger protein, FOG family member 2)
- ZHX2 (zinc fingers and homeoboxes 2)
- ZNF165 (zinc finger protein 165)

Decreased expression (85):
SACS, TMEM164, TSPAN3, TCN1, PSMB3, TBC1D4, HOXB7, G3BP1, SRGN, RPS4Y1, NPY1R, NR2F2, PCNA, HSPA8, IL6ST, RHOB, ITGB5, FOSL1, GPX1, CA12, ENC1, TPM4, PLIN1, BAZ1A, LAMC1,
CTPS1, NME1, CYFIP1, SYNCRIP, MRPL12, LSM5, F3, PXMP2, SUCLG2, FABP5, CEBPA, ITGB1BP1, IGFBP2, ACTN1, LAPTM4B, PON2, BZW1, FSTL1, PRSS23, CPB1, MAP2K3, LHFPL6, MYCBP, MBNL1, TBC1D9B,
TMEM97, GPD1L, TOX3, LOXL1, LPAR1, NNMT, TIMM22, DLC1, CPM, BEX3, LUM, DUSP4, RCN1, TGFBR2, PMP22, ADH1B, SRPX, RGS4, CST3, PLS3, MGLL, TM4SF1, JPT1, MARCKSL1, HOXB6,
CD320, CXCL14, GALNT1, HES1, CSRP1, HACD2, NDUFA3, GAS1, TUBB6, FHL2
